# CPC018 ASC 24H-strophanthidin-10.0

Organism: Homo sapiens
Source: Enrichr library LINCS L1000 Chem Pert
Set type: genes differentially expressed after treatment with a drug or compound
Resource: https://clue.io/

Up-regulated or higher (142):
CDKN2A, F8, COL6A3, KIF18B, ANXA11, TIMM17B, P4HA2, PNP, NALF2, FAM234B, RAD50, BTN2A2, KERA, CAT, FBXL14, CASP6, ARRB2, GSTM1, ITCH, PODNL1, ELF5, CDK4, ERBB3, FBRS, CCL25,
DUT, RNH1, CRHR2, CASP8, TMEM97, ANKRD36BP2, BMP15, CYP2R1, CCDC59, C1orf54, DDX4, POLE2, LIMCH1, UBQLN2, CCL13, DUSP3, MYL9, DDX28, PTMA, MACF1, EI24, C11orf71, SULT1E1, PPIL2, TIMP2,
AKR1A1, HTR3A, APOO, CCND2, CHTOP, NFE2L2, PAK1, SMC1A, ODR4, CBX3, GDF10, CEP104, GPR22, ARHGDIB, SZRD1, TNFAIP8, NR4A2, ENC1, INKA2, DAP, AQP1, ADAM11, NUBP2, ELAVL2, SBSPON,
DPM2, FAM174C, DR1, ITM2B, PAGR1, ARL4A, VWA7, FAM53C, ADRA2C, TANC2, MPIG6B, GYS1, WWC2, CAPG, HNF4G, CYP2A6, DNAAF2, BCL7C, ENDOU, HCRT, DCN, COA1, FBXO9, COX7A2, ANP32A,
RHOV, TRAM2, KLF9, PPP2R5B, DYRK2, KLHL26, CCDC81, A4GALT, SERPINA6, TAF1A, CNMD, H2BC4, STUB1, OGFRL1, C1orf116, UTP25, GOLGA1, HADHA, PTK2B, EED, ESR1, ACTG1, TIMM44, ARL6IP4, STXBP1,
CXCL2, CAV1, TMCC1, CAST, HEMK1, LONP2, ATP2A3, HTR2C, PPP2R5D, CNTNAP2, CD93, STK38, FBXL12, TXNL4B, DBI, CA5BP1, KIF5C

Down-regulated or lower (145):
ABCA2, ABCB6, ACKR1, ACSL5, ADH5, ADRB3, AKAP10, AKAP6, AKT3, ALAS1, ALDH8A1, ALOX5AP, ANGEL2, AOX1, AP3D1, AQP5, ARHGAP33, ASCL1, ATP2A3, ATP7A, ATRAID, BATF, BCL7B, BMP7, BRD4,
C14orf93, C19orf53, CACYBP, CALM1, CALM3, CANT1, CAPN6, CASKIN2, CASQ2, CBFA2T2, CCHCR1, CCL18, CCL5, CD320, CD40, CD52, CD81, CDC14B, CDH6, CDK1, CEACAM5, CEACAM6, CENPC, CHL1, CHRNG,
CLDN18, CLEC7A, CLN3, CORO1A, CPNE1, CR2, CREB1, CRYGA, CRYGB, CRYGC, CRYZ, CSNK2A1, CTSB, CYLD, CYP1A1, CYP2A7P1, CYP2W1, DBP, DCC, DHRS2, DICER1, DIO3, DLEC1, DLGAP1, DNAJC22,
DSG2, DTX2, DUSP22, DYNC2LI1, EFCAB14, EHMT1, EIF3M, EIF5A, ELAVL4, EML3, EMP1, EP400, EPHB6, EPRS1, EPS15L1, FASTKD2, FIS1, FLAD1, FRMPD4, FXR2, GADD45B, GHR, GLOD4, GLP2R, GNG5,
GPATCH8, GREM1, GRIN2D, GRN, HBB, HDGFL3, HDLBP, HLA-DRB6, HMOX2, HOXB8, HSD17B12, HSP90AA1, IFRD2, IL6ST, ITGA2, KDSR, KIT, KRT10, LRP10, LYRM1, MACF1, MAGI1, NAXD, NPRL3, NT5C,
NUP133, OXSM, PACSIN3, PAK4, PECR, PIK3R3, PLS1, POLG2, PRDM14, RADX, SMARCA4, SMYD3, SPP1, SRC, STXBP2, TBC1D30, TERF1, TOP2A, UFM1, ZNF821
